Gene set: CPC008 VCAP 6H-BRD-K14711204-10.0
Species: Homo sapiens
Database: Enrichr library LINCS L1000 Chem Pert
Set type: genes differentially expressed after treatment with a drug or compound
Resource: https://clue.io/

Up-regulated or higher (44):
- ABL1 (ABL proto-oncogene 1, non-receptor tyrosine kinase)
- ADM (adrenomedullin)
- AMT (aminomethyltransferase)
- AMZ2 (archaelysin family metallopeptidase 2)
- APOE (apolipoprotein E)
- ARHGAP28 (Rho GTPase activating protein 28)
- ARHGAP33 (Rho GTPase activating protein 33)
- ASMT (acetylserotonin O-methyltransferase)
- BATF (basic leucine zipper ATF-like transcription factor)
- CA12 (carbonic anhydrase 12)
- CACYBP (calcyclin binding protein)
- CBFA2T2 (CBFA2/RUNX1 partner transcriptional co-repressor 2)
- CCDC144A (coiled-coil domain containing 144A)
- CDC14B (cell division cycle 14B)
- CDC45 (cell division cycle 45)
- CDK2 (cyclin dependent kinase 2)
- CDS2 (CDP-diacylglycerol synthase 2)
- CFAP45 (cilia and flagella associated protein 45)
- CHRDL1 (chordin like 1)
- CIZ1 (CDKN1A interacting zinc finger protein 1)
- CLCN7 (Cl-/H+ antiporter 7)
- CLPX (caseinolytic mitochondrial matrix peptidase chaperone subunit X)
- CLTA (clathrin light chain A)
- CTSE (cathepsin E)
- DLGAP1 (DLG associated protein 1)
- DLGAP4 (DLG associated protein 4)
- DSG2 (desmoglein 2)
- ENPP1 (ectonucleotide pyrophosphatase/phosphodiesterase 1)
- EP400 (E1A binding protein p400)
- EPHA3 (EPH receptor A3)
- ETS2 (ETS proto-oncogene 2, transcription factor)
- GAPVD1 (GTPase activating protein and VPS9 domains 1)
- GMNN (geminin DNA replication inhibitor)
- GNB5 (G protein subunit beta 5)
- HBB (hemoglobin subunit beta)
- HLA-DRA (major histocompatibility complex, class II, DR alpha)
- JPT2 (Jupiter microtubule associated homolog 2)
- NAXD (NAD(P)HX dehydratase)
- NOTCH1 (notch receptor 1)
- NQO2 (N-ribosyldihydronicotinamide:quinone dehydrogenase 2)
- PPIL2 (peptidylprolyl isomerase like 2)
- TMEM230 (transmembrane protein 230)
- ZXDB (zinc finger X-linked duplicated B)
- ZXDC (ZXD family zinc finger C)

Down-regulated or lower (7):
YRDC, DPM3, C1orf54, CBLB, DICER1, ADARB1, PTPRJ
